# CPC018 A549 24H-fenbendazole-10.0

Organism: Homo sapiens
Source: Enrichr library LINCS L1000 Chem Pert
Set type: genes differentially expressed after treatment with a drug or compound
Resource: https://clue.io/

Up-regulated or higher (84):
HUS1, RAD50, INTS9, XBP1, SLC22A1, FGF5, MLEC, HNRNPAB, MTMR7, CYP2E1, ZNHIT1, ZNF586, SLC26A1, NPRL3, ZNHIT2, ITPR1, ATXN10, SRC, TBC1D1, CEP104, MPP3, CORO1A, ZNF783, SEC63, ZNRF4,
PBX1, CDC42, CLDN7, P4HA2, EPHX2, ZZZ3, SLC29A1, ZNHIT6, HLTF, POLR1HASP, NPAS2, IFNA2, ZRSR2, ZNF787, C1orf116, ARID1A, ZP2, ZSCAN12, DICER1, TAFAZZIN, SH3BP5, ZNHIT3, GCLC, ZNF839, FOXC2,
ZNF84, PPP2R5D, PLSCR2, LDLRAP1, ZNF93, ZSCAN16, ZPBP, OSM, PAX8, CAP2, PPARG, BEST2, CYLD, IL16, IMPG1, ERG, AKR1B1, TAF1A, ZNF79, ZYX, KIF22, ATP6V0C, ODR4, BTF3P11, BAIAP2,
ZZEF1, CD40, CCL18, ASCL2, CHD8, NRXN3, TAF6, PMEPA1, LMO4

Down-regulated or lower (71):
ABCC3, ADRB2, ADSS2, ALDOA, ANKRD12, APOC4, APOE, APOOL, ARAP2, ASF1A, ATF4, B3GALT1, BABAM2, BAHD1, BCAM, BRCA2, BTD, C2orf72, CALY, CASKIN2, CASP2, CCDC92, CD58, CD81, CDK13,
CES3, CHD3, CLN3, CSGALNACT2, CSTF1, CTTN, DIAPH1, DNAJC4, DRD1, DSCR4, DSP, DUSP3, ELK4, EP300, ERGIC3, FLJ42627, FMO2, GALE, GAPDH, GJB5, GNA11, GPR161, GRN, HBS1L, HFE,
IGFBP1, KCNK5, LBR, LDAH, LRRC41, LSR, MAPKBP1, MBNL2, MELK, MYL9, NIPSNAP1, NMT1, PROS1, RAB27A, RAI14, RHOV, TENT4A, TMCO1, TSPAN6, USP14, ZNF813
